SOBP
Homo sapiens, Harmonizome dataset LINCS L1000 CMAP CRISPR Knockout Consensus Signatures

sine oculis binding protein homolog (Drosophila). The protein encoded by this gene is a nuclear zinc finger protein that is involved in development of the cochlea. Defects in this gene have also been linked to intellectual disability. [provided by RefSeq, Mar 2011] (NCBI Entrez Gene Database, 55084)

Link: https://ncbi.nlm.nih.gov/gene/55084
Set type: gene perturbation
Association: gene-gene associations by differential expression of gene A following perturbation of gene B
Measurement: gene expression by L1000 assay

Increased expression (249):
USP7, ID1, POLG2, ALCAM, SLC25A14, GJA1, ALDH2, AGR2, SRGN, MYB, MICAL2, CXCL13, NCF2, AKR7A2, S100P, MMP12, SERPINB9, LCK, SEMA3C, SFRP4, TFF3, EPHB2, DACT1, HNMT, SMCO4,
RUFY3, BASP1, ZDHHC6, LAMC2, ANO1, TMC5, GIMAP4, PAK1, CTSH, DPYSL3, FGFR1, JAG1, SIRT3, MNDA, ARL4A, MLPH, DRC9, TGFBI, GALNT7, NTRK2, CNN3, MTMR11, SELL, GALNT10, HSD11B1,
CPA3, ID3, GOLM1, JCHAIN, IL32, PRKCA, CSF2RB, GIMAP6, CADPS2, TSPAN5, TOX3, EGR2, SNCAIP, BIK, LYZ, SERINC5, TM9SF3, ALOX5, ANOS1, TMEM204, FGR, CDC42EP3, SLC7A7, C1QA, CCN2,
PSAP, UCHL1, SGMS1, RAPSN, SULT1C2, ISLR, CCL17, CSRP3, ENTPD1, IL7R, TADA2A, MARCKS, SULF1, FCER1G, LOXL2, EFHD2, NBL1, CD52, CD93, ZFPM2, ARMCX2, SPAG16, BIRC3, SNX11, MSMB,
CLEC4A, ADO, VWF, NUDT4, ACSL1, ELOVL5, SLF2, AKR7A3, C7, ACADM, RUFY2, ACSL5, ACADVL, GABBR1, HMGB3, PCGF2, DPYD, DYNC1LI2, CCL18, PTPRE, COL5A2, TNS3, TNFAIP2, CCL4, DDHD2,
HLA-DQA1, CYP2B6, RASSF2, RASL11B, CAV2, C1QB, EFNB2, IL2RG, CTSK, CHI3L1, TGFB2, ALG13, SRSF1, STEAP1, NAV3, HOPX, EGLN3, GSTT1, IRS1, LTB, GPRC5A, GIMAP5, SNX7, LEF1, PBX3,
SGPL1, GSTP1, ACOT7, DACH1, HEPH, CYBB, IRS2, RNASE6, FGL2, COL4A5, RAPGEF2, HELLS, LZTFL1, DSE, SMYD2, HPGD, CDK5RAP3, ZBTB18, CSTF2T, LY75, FXYD6, EGR3, CXCL9, ANXA1, SCNN1A,
ZSCAN31, F13A1, TMEM100, MYO5C, PLBD1, GNAO1, COL1A2, SLC30A9, TEK, CD1E, CDC42EP4, HLA-DMB, MARCKSL1, ITK, LRRC17, NOD2, FCGR3B, DCAF8, GPATCH8, FXYD3, SPAG1, ZNF185, SLC30A1, PGC, HCLS1,
CD86, EXTL2, UPF3B, FCGR2B, ABLIM1, CLGN, FERMT1, HDAC4, NTS, ITPR1, TARDBP, CSGALNACT1, S100A8, SAXO6, TNS1, MNAT1, RNASE2, ALDH1A2, CAV1, ERLIN2, OGN, MED1, CDH5, BMAL2, DMXL2,
MPO, KRT1, VOPP1, RPS6KA2, WT1, LY86, TNFRSF9, IDE, PASK, ZEB1, CBR4, ENC1, NEBL, MDFIC, SPON1, SMS, RABGGTB, FPGT, KDM1A, CEP15, MUC4, NFATC3, KYAT3, ALOX5AP

Decreased expression (250):
GNAS, CRYAB, PROM1, KRT19, LY6E, L1CAM, SELENOP, ASS1, ANPEP, H1-2, IFI6, AMDHD2, PERP, TFPI, CHEK2, ABCB1, RBM34, ADAMTS1, MAP7, POLR2D, APOA1, TIMM22, FOLR1, COBLL1, PPP1R1A,
ARHGEF12, TGFBR3, RNF128, GPX3, TMT1A, SCGB2A1, PITX1, F3, CASP2, IFIT1, CXCL14, ANGPT1, LAMB1, LTF, VTCN1, APOB, GAPDH, CNOT4, SLPI, AQP3, SLC3A1, ECM1, ATP5MG, AHSG, CAMK2N1,
MX2, C3, STMN2, ADGRG6, IFIT3, RTN2, KCNJ15, ZNF91, CARMIL1, RSAD2, ALDH8A1, PABPC3, INSM1, NEFM, APOA2, ARL6IP5, NT5E, PCOLCE2, MFAP5, MEN1, PRPF4, KRT5, TXNIP, GUCY1A1, CYBA,
KRT23, ADM, TGFBR2, TFPI2, APOH, NDRG1, TXN, DEFB1, UGT2A3, TCAF1, RPS4Y1, SOX10, LOX, MAPT, DBN1, CAMK2B, GSTA1, DPP4, CP, ADCY1, FABP1, CTSD, EIF3H, CEACAM1, FAM30A,
PPP2R2B, ROPN1B, NRCAM, SERPINB2, CRISP3, LYN, BBOX1, THBS2, TTR, RPL36, DIO1, HTRA1, RBPMS, STOM, BTF3P11, FST, LSM3, STX3, RAP1GAP2, MPZL2, COL9A3, KLK5, YBX1, EPCAM, SOWAHC,
ITIH5, OASL, ASRGL1, KCNJ16, GALNT14, SLCO3A1, TPD52L1, RPS27L, PKM, ANGPTL4, KRT13, EIF3E, IGFBP1, ATP5F1E, RIPK4, ELOB, HMGN3, APOC3, ETFB, FNDC3B, OLFM1, SNRPD2, FGG, ST3GAL1, PLAAT4,
APOM, CLEC3B, IL1RAP, SERPING1, F2RL1, SCD5, FXYD2, H2BC5, MFGE8, PPL, GAP43, PRB4, PCSK1N, RPL35, HERC6, RGS5, UGT2B28, ACVR1B, PRB1, FOXD1, AFP, DEPTOR, TNFAIP6, FOXC1, CXCL8,
COX5A, CD74, TSPAN13, MBL2, EIF1AY, MX1, USP9Y, IPO13, QDPR, SUMO3, CA12, FCGBP, PDZK1, TGFB1, FGB, DKFZP586I1420, PLA2G2A, HOXC10, ACKR3, EIF5B, LDOC1, ENPP1, GADD45A, RPL14, ACYP2,
IFITM3, DKK1, REEP1, SLC17A5, EFNA1, RAB29, TMEM140, NCS1, RPS25, CADM1, KRT17, OPHN1, GLDC, DNAJC1, PSMD6, SNHG14, PRRG1, ELOVL2, WWC1, MAMLD1, ASPA, BHMT, KHDRBS3, STATH, IGSF3,
DSP, SPINK2, SECTM1, PLPPR4, SLC38A2, GAMT, NHS, MAN1A1, CEACAM8, PRODH, HABP2, VGLL1, CDIP1, QPRT, DMD, HAMP, TIMP4, TNC, CES1, JUP, AGT, IL6R, RELN, HPGDS, CHGB
